CRCGN012_HEPG2_24H:D03
Homo sapiens, Harmonizome dataset Carcinogenome Chemical Perturbation Carcinogenicity Signatures

3-chloro-4-(dichloromethyl)-5-hydroxy-2(5h)-furanone 10.25 um perturbation at 24 h in HEPG2 (Carcinogenome)

Set type: small molecule perturbation
Association: gene-small molecule perturbation associations by differential expression of gene following small molecule perturbation
Measurement: gene expression by L1000 assay

Increased expression (50):
PPARG, GPER1, PPP1R13B, NFATC4, ADRB2, KLHL21, DHDDS, CSK, INPP4B, ADGRE5, TAC4, RPL39L, NFIL3, PNKP, MYLK, NUDT9, P4HTM, MLLT11, NOTCH1, ST3GAL5, STIMATE, ATP11B, ZW10, GATA3, LPAR2,
EPN2, CCL2, GNAI2, PCDHB11, MELK, TMEM43, LOC122526780, GPATCH8, CDC45, TIAM1, SMARCD2, CEBPZ, TCEAL4, EPHA3, SRC, GNAI1, LCN2, SFTPB, VGLL4, UFM1, CYCS, HSPA1A, DDX42, JADE2, COQ10B

Decreased expression (32):
- LDHD (lactate dehydrogenase D)
- SLC7A5 (solute carrier family 7 member 5)
- PCNA (proliferating cell nuclear antigen)
- CDC20 (cell division cycle 20)
- NUP93 (nucleoporin 93)
- ITFG1 (integrin alpha FG-GAP repeat containing 1)
- RGS2 (regulator of G protein signaling 2)
- HSD17B11 (hydroxysteroid 17-beta dehydrogenase 11)
- TARBP1 (tRNA guanosine 2 -O-methyltransferase TARBP1)
- MRPS2 (mitochondrial ribosomal protein S2)
- TCTN1 (tectonic family member 1)
- DNM1L (dynamin 1L)
- COG2 (component of oligomeric golgi complex 2)
- TM9SF3 (transmembrane 9 superfamily member 3)
- LAP3 (leucine aminopeptidase 3)
- HERPUD1 (homocysteine inducible ER protein with ubiquitin like domain 1)
- TRIB3 (tribbles pseudokinase 3)
- DNAJB6 (DnaJ heat shock protein family (Hsp40) member B6)
- DNAJA3 (DnaJ heat shock protein family (Hsp40) member A3)
- OXA1L (OXA1L mitochondrial inner membrane insertase)
- CTSD (cathepsin D)
- RFC2 (replication factor C subunit 2)
- FIS1 (fission, mitochondrial 1)
- VDAC1 (voltage dependent anion channel 1)
- CPSF4 (cleavage and polyadenylation specific factor 4)
- USP6NL (USP6 N-terminal like)
- BNIP3 (BCL2 interacting protein 3)
- DNAJA2 (DnaJ heat shock protein family (Hsp40) member A2)
- NUCKS1 (nuclear casein kinase and cyclin dependent kinase substrate 1)
- SCAND1 (SCAN domain containing 1)
- MAP4K4 (mitogen-activated protein kinase kinase kinase kinase 4)
- AKR1A1 (aldo-keto reductase family 1 member A1)
